Organism: Rattus norvegicus
Source: Enrichr library DrugMatrix
Set type: genes differentially expressed in rat or human cells and tissues after a compound
Resource: https://ntp.niehs.nih.gov/drugmatrix/

Up-regulated or higher (284):
Aacs, Acaa1b, Acaa2, Acsl3, Acss2, Acta2, Adi1, Adora3, Akr1a1, Aldh3a2, Anapc2, Apoa1, Apoa5, Arf4, Armc10, Atg101, Atp5f1d, Atp5mc3, Atp5pb, Atp6v1c1, Atp6v1f, Bsg, Btf3, C4bpa, Calm3,
Camk1, Canx, Cavin3, Ccdc47, Ccl6, Ccng1, Cd63, Cd74, Cdc42, Cdc50a, Cdh17, Cfap20, Chmp5, Cltc, Clu, Cnp, Comp, Comtd1, Copb2, Cops9, Cox7a2l, Cp, Cpt1a, Csrp1, Cstb,
Cth, Ctsf, Ctsl, Cxadr, Cxcl9, Cyb5b, Cycs, Cyp1a2, Cyp2c22, Cyp51, Ddx1, Decr1, Depp1, Dhdds, Uox, Dnpep, Dohh, Dpys, Dsp, Ebp, Ebpl, Eif2s1, Eif3g, Eif4a1, Eif4ebp1,
Eif5, Emc10, Enc1, Epb41l5, Epcam, Etf1, Fabp1, Fabp7, Fads1, Fads2, Fahd2a, Fasn, Fbxw5, Fdft1, Fkbp11, Fkbp1a, Gars1, Gc, Gdi2, Glmp, Gnb1, Gng13, Gpnmb, Grpel1, Gstm1,
Guk1, Hacl1, Hadh, Hadhb, Hikeshi, Hmg20b, Hmgcr, Hmgcs1, Hmgn1, Hmgn3, Hp, Hpn, Hprt1, Hsd17b7, HSD3B, Hspa8, Hspb8, Hspe1, Idi1, Inmt, Ipo7, Isca2, Isyna1, Itih3, Pnp,
Ldhal1, Lgals3, LOC120102456, LOC679725, Lsr, Lss, Lurap1l, Manba, Map2k5, Me1, Mgmt, Minpp1, Mlycd, Mpc1, Mpnd, Mrpl17, Mrpl41, Mrps25, Msmo1, Mtx2, Mvd, Mvk, Myadm, Myh9, Ndufa5,
Nedd8, Ninj1, Nlgn2, Nme1, Notch2, Npm1, Nsun2, Nudt21, Nupr1, Odc1, Orm1, Osbpl9, Pacc1, Pawr, Pcbp1, Pck1, Pelo, Pemt, Pgrmc1, Phlda3, Pkdcc, Plac8, Plin3, Plpp2, Pmpca,
Pmvk, Pnpla2, Pnrc1, Pold4, Ppp1ca, Ppp2ca, Psma1, Psma4, Psma5, Psma6, Psmb3, Psmb7, Psmc1, Psmc4, Psmd3, Psmd4, Psme2, Pttg1ip, Pyroxd2, Rab11a, Rab5if, Ran, Rbis, Rbm8a, Rbp1,
Rdh11, Rdh16, Retsat, Rexo2, RGD1563521, RGD1565157, Rpl10, Rpl10a, Rpl12, Rpl23, Rps11, Rps15, Rps19, Rps20, Rps6, Rps8, Rpsa, Rraga, Rsad2, RT1-Da, Sar1b, Sc5d, Scarb1, Scp2, Sdcbp,
Sec22b, Selenof, Serp1, Serpina3n, Shmt2, Slc22a1, Slc25a20, Slc3a2, Smim14, Snw1, Sod2, Spp2, Sqle, Srsf11, Srsf5, Ssr2, Stbd1, Sult1a1, Swi5, Tacr1, Tagln2, Taldo1, Tars1, Tbca, Tceal8,
Timm13, Tjp2, Tmed2, Tmem14c, Tmem176a, Tmem254, Tmem256, Tmem97, Tnfrsf12a, Tprg1l, Trir, Tsku, Tuba1b, Tubb4b, Txn1, Txndc12, Tyrobp, Ube2b, Ube2g2, Ube2l6, Ube2z, Ubl3, Ugdh, Upb1, Use1,
Usp14, Usp5, Vdac2, Vdac3, Vmp1, Vps29, Wbp2, Ywhah, Zfp189

Down-regulated or lower (316):
Abca8a, Abcb6, Abcc2, Abcc6, Abhd14b, Abi1, Acad8, Acadl, Acadm, Acox2, Acsl1, Acsl4, Adh1c, Adipor2, Adtrp, Agt, Ahcy, Ak3, Akr1c14, Akr1d1, Alad, Alb, Alcam, Aldh6a1, Amacr,
Ang, Apcs, Apoa2, Apoc1, Apoe, Arf5, Arhgef19, As3mt, Asgr1, Aspg, Atf3, Atp5mc2, Atp5mf, Avpr1a, Azgp1, Baat, Bach1, Bkgd, Bola1, Btbd2, Btg2, C1qa, C1qb, C1qbp, C1qc,
C3, C4bpb, C9, Ca3, Ca5a, Carhsp1, Ccdc80, Cd14, Cd302, Cdh1, Cdip1, Cdo1, Cept1, Ces1c, Cfi, Cfl1, Cideb, Cisd1, Clp1, Clpx, Comt, Copz1, Coq3, Cox7b, Cpb2,
Crat, Crb3, Crot, Csad, Ctsc, Cxcl12, Cxxc5, Cyb5a, Cyp2a2, Cyp2c11, Cyp2c6, Cyp2e1, Cyp2f4, Cyp3a18, Cyp3a23-3a1, Cyp4f6, Dcxr, Ddc, Ddx6, Dgat2, Dhrs3, Dhtkd1, Dio1, Dmgdh, Dpyd,
Echs1, Eci3, Eef2, Egfr, Ei24, Emc3, Enpep, Enpp3, Ephx1, Ephx2, Etfb, Ethe1, Etnk1, Ets2, F5, Fah, Fbp1, Fbxo9, Fcgrt, Fcna, Fgb, Fh, Fmo1, Fos, Ftcd,
Fth1, G0s2, G6pc1, Gamt, Gchfr, Gck, Gckr, Gclc, Gdf15, Ghdc, Gjb1, Gk, Gldc, Glod5, Gnpnat1, Grhpr, Gsta2, Gsta3, Gstt3, Gucy1b2, Hacd2, Hal, Hao2, Hmga2, Hnrnpm,
Hrg, Hsd17b2, Hsd17b6, Ibsp, Icam1, Icam2, Id2, Id3, Ier2, Inhbe, Insig2, Itih4, Jade1, Jpt2, Jun, Kank1, Khk, Klkb1, Kmo, Kynu, Ldha, Lipc, Lman1, LOC120101643, LOC685548,
Ltap1, Macrod1, Maob, Mat1a, Mcee, Mdh2, Mgst1, Mrpl15, Mrpl18, Mrps5, Msl2, Mst1, Mtarc2, Ndufa3, Ndufb10, Ndufb11, Ndufb8, Nfe2l2, Nfib, Nipsnap1, Nipsnap3a, Nit2, Nlrp6, Nme3, Nqo1,
Nr0b2, Nr1h4, Nsdhl, Nt5e, Ntmt1, Oaf, Os9, Osgin1, Otc, P4hb, Pabir1, Pah, Papss2, Pbld1, Pccb, Pgam1, Pgap2, Pgap6, Pgrmc2, Pigr, Pklr, Plaat3, Plg, Plk2, Plpp3,
Polg2, Pon1, Pon2, Popdc2, Ppa1, Ppp1r3c, Prdx1, Prkd3, Prlr, Prodh2, Prph, Psmd2, Psme1, Psmg1, Pts, Pxmp2, Qprt, Rab38, Rcbtb2, RGD1561181, RGD1564906, RGD1565889, Rida, Rnase4, Rnls,
Rpl29, Rpl6, Rps17, Rps3a, Sat2, Sdc2, Sdf2l1, Sdhd, Selenbp1, Selenop, Serpina3c, Serpina3m, Serpind1, Serping1, Sert1, Sgta, Slc10a1, Slc19a2, Slc22a7, Slc25a25, Slc25a30, Slc27a2, Slc37a4, Slc39a8, Slc40a1,
Slco1a1, Slco2b1, Smad5, Smpd1, Sod1, Sparc, Spcs3, Srd5a1, Stac3, Stmn1, Stmp1, Stt3b, SULT1C1, Sult1e1, Sult2a1, Tcp1, Tent2, Thnsl2, Tln2, Tmed10, Tmed7, Tmed9, Tmem205, Tnfrsf9, Tpcn1,
Tpt1, Tsc22d1, Tst, Ttc1, Ugp2, Ugt2b15, Unc5a, Uqcrh, Urah, Urod, Vegfa, Xpo7, Xylb, Zfp36, Zfp36l1, Znrf1

Gene list: Cerivastatin-7 mg/kg in Corn Oil-Rat-Liver-3d
